CPC014 SKB 24H-BRD-U04166717-10.0
Homo sapiens, Enrichr library LINCS L1000 Chem Pert

Set type: genes differentially expressed after treatment with a drug or compound
Resource: https://clue.io/

Up-regulated or higher (20):
NTRK2 PPP1R13L FASTKD1 IGFBP1 BTC IGFBP2 DNPH1 CFLAR DPY19L2P2 REX1BD KNOP1 ADGRB3 ADD3 CASP6 ABCE1 ESS2 GAR1 GINS1 VAV3 ADCK2

Down-regulated or lower (26):
PRPF18, PATZ1, ADAM17, MSX1, WASHC3, KRIT1, PLXNB2, NR4A2, QKI, PRAF2, PEX11A, DOCK6, PDLIM4, RETSAT, NR0B1, LAMP2, NPR2, WSB1, NR3C1, NR0B2, SEC23A, PTMA, ZNF821, MPZL1, LBR,
KCNMA1
